Organism: Homo sapiens
Source: Harmonizome dataset CMAP Signatures of Differentially Expressed Genes for Small Molecules
Set type: small molecule perturbation
Association: gene-small molecule associations by differential expression of gene following small molecule perturbation
Measurement: gene expression by microarray

Increased expression (98):
A4GNT, ABHD17B, ACRV1, ADAM10, ADCY3, ALKBH4, APOBR, ATXN2L, BCL3, BMPR1A, BYSL, CAND1, CAST, CCSER2, CD84, CDC14B, CDHR2, CDK9, CEP170B, CLTCL1, COL8A2, CR1, CSN2, CTRB2, CUL5,
DDX3X, DPF3, DUS2, ELMO2, FAS, FBXO42, FCER2, FCGR2C, FOXM1, G6PC3, GFOD2, GLS, GLTP, GNA11, GSTM4, H4C11, HMMR, HNF4A, HP1BP3, KCNJ3, KDM6B, KIR2DL3, KIZ, KRT85, KYNU,
L3MBTL1, LAIR2, LDLR, LILRB2, LILRB4, LINC03124, LRRC37A2, LRRFIP2, MAP2K6, MAP4, MAPKBP1, MECP2, MED16, MINDY1, MINDY3, MINK1, MTHFS, MTMR11, NAA80, NHEJ1, NR4A1, NSD2, OR2H2, PIK3IP1, PIN4,
PNOC, POLG, PPIL2, PRKAG2, PRR14L, PTMA, RASSF4, RDH11, RHOQ, RNGTT, RTEL1, SELENOW, SH2D1A, SHFL, SLC4A4, SND1-IT1, SNX1, STAT5A, SYT13, TPM3, TSC2, YIPF1, ZC3H3

Decreased expression (100):
DERL2, GNG10, JMJD4, HAAO, TAF15, CRYBG3, CETN1, NINJ2, BRD9, MXRA8, RIN1, MATK, MAN2A1, NUP58, RWDD3, ZNF124, WDR91, NXPH3, CARD9, HIVEP1, CRTAP, RHOF, GP1BA, EIF2AK2, C11ORF48,
GIT1, RNASEL, ZNF250, ZNF264, EMD, SSNA1, TMEM62, PEX26, TMEM127, CPOX, RBM47, FHL3, DTX4, PSG4, KPNA4, ENTPD6, GCNT1, PSKH1, ZNF510, VPS26C, JUNB, SEC61B, ANKRD40, LTB, MOB3B,
TRIM8, PODNL1, ZSCAN26, ALPK1, NRBP1, SLC9A1, LXN, ABHD3, WDR47, GNB3, RIC8A, FHIP2B, ACADM, LIN37, NAPG, CRYZL1, MT1HL1, MPC1, RPS6KB2, EIF2AK3, ACTR8, RECQL4, SIPA1, BEX1, TCTN2,
CBLL1, WDR43, YJU2, CFAP74, SUZ12P1, MBOAT2, DHDDS, GMPPB, ACAP2, GMPPA, ZNF107, TRMT2A, SCN10A, ZNF536, C6orf47, RAB5B, RPL26, DVL1, ANAPC2, GTF3C5, GBA1LP, SDHAF3, MFSD11, SIRT6, BPI

Set: iproniazid-1442
